Organism: Homo sapiens
Source: Enrichr library HDSigDB Human 2021
Set type: gene signatures collected for Huntington's disease research
Resource: https://www.hdinhd.org/

Genes (233):
VWA7 RNASE6 GPX2 BCL3 HIC1 CYP2D7 BLK KRT75 KCNK7 CDKN1A PCNA INHBA EGR3 AMIGO3 DUSP6 KDM7A CYBB TNFRSF10D CCL3 CDC34 TRIB1 PLAAT5 HSD3B2 AKR1B10 PLK2
NXF2 TNFRSF10B PROP1 CENPI GJB5 IRS2 CCL18 HBEGF H1-8 TNFRSF10A SLCO1B3 SSTR2 UMODL1 NR4A3 A3GALT2 NXPH4 HOXA6 FRAT2 ARL13A REG4 BHLHE41 ORM1 CDC25C SCNN1A SH2D1B
AOX2P SPATA31F1 TUBA3D STX11 ZDBF2 HAMP MNT HSD3B1 ORM2 AFM TSLP DUSP14 GLP2R MXD3 SLCO1B7 PTGES3L RND3 SPATA31F2P BTNL9 STK40 SLC25A25 ADGRE4P ACKR4 SLC9A3 KLF14
DNAJB5 CXADR TIPARP CIART NMRK2 CSRNP1 FRMD6 SLC7A8 CREM ART1 RCVRN CCL3L1 AKR1B15 AVIL CALHM3 KLHL40 CCR3 KCNK18 FSCN2 NKX2-3 BHLHE40 GPR19 MIDN MAFF ALX3
CEP295NL MEST PER1 REL CYP26A1 TPBG EGR2 TRIM40 GPRC5A NTS DUSP5 MUC1 RARA NFKBID HSF5 CCND2 CCDC198 CBX8 HMGCR TUBA3C RAB44 TNFRSF10C SATL1 CCDC188 ANKRD22
VGF CDIPTOSP PDE6C HSPA14 CD200R1L AREG OR5M3 COQ10B TLR8 SPTY2D1 CLDN15 NPB PTPRCAP FRAT1 CLEC2D SHISA3 EGR4 PLIN1 DUSP1 PTGS2 NR4A1 FOS ARL5B SLC34A3 PDP1
USP44 FST IFITM5 HOMER1 OR10H5 CATSPERT MGARP LYZL4 SERTAD3 PATE2 EGR1 GPR3 NR4A2 PVR IMPG1 CEBPE WNT8B ASB10 DUSP2 PCSK1 ACMSD ARC FOSL2 LRRC10B NAB2
CCL3L3 BTG2 ANXA10 SCIMP LYZ KDM6B OVCA2 SIK1 SLCO1B1 ADRB1 SERTAD1 PER2 MAGIX DUSP4 LIPG GADD45B PHLDA1 LIPH LALBA NXF2B OR10H1 PLK3 ASB14 AADACL4 ATF3
CD200R1 SCTR EPHA2 MIR155HG FOSB CLEC9A CISH RGS2 OR10H2 NPTX2 NRN1L HBE1 TEX22 ARID3B CYP2D6 SPATA2L ODF1 SUCNR1 PWWP4 GMPPB PRND IL1B JUNB ADAM2 LGALS2
PKHD1 ASCL2 KLF10 FNDC9 DEPP1 TCF23 DAO SAXO1

Gene set: Genes Up-Regulated By 3.2 Mg/Kg PDE10A Inhibitor In Striatum Of HdhQ175 Mice GSE89505
Study: GSE89505
